Mevastatin-1200 mg/kg in CMC-Rat-Kidney-3d
Rattus norvegicus, Enrichr library DrugMatrix

Set type: genes differentially expressed in rat or human cells and tissues after a compound
Resource: https://ntp.niehs.nih.gov/drugmatrix/

Up-regulated or higher (288):
Chst10 Barhl1 Vps51 Trib1 Cndp1 Vamp2 Junb Tnfsf12 Hrk Srrm2 Psmb7 Nr1h4 Ier2 Ndel1 Pawr Retsat Acaa1b Ednrb Btg2 Ifrd1 Muc17 S100b Mtarc2 Ets2 Epcam
Perp Kmo Ccn2 Tprg1l Tsc22d1 Mllt6 Anp32a Csrp1 Ehhadh Klf9 Cldn7 Mccc1 Kiaa0930 Kcna2 Cox5a Mrps5 Ctsc Nr0b2 Stradb Uso1 Tmbim6 Klf4 Lage3 Slc25a30 Sfr1
Gpha2 Amacr Dpp7 Egr2 Hoxa1 Slc22a1 Hnrnpa1 Adora1 Ctsd Decr1 Cth Zfp354a Glod5 Plec Hspa8 Zfp36l1 UGT1A6 Zfp36 Slc25a25 Cbs Sertad1 Pax8 Msmo1 Lmcd1 Adtrp
Plekhb2 Eef1b2 Rhoa P4hb Tmem252 Cnpy3 Snx3 Btf3 Ube2b Fth1 Lamp1 Ethe1 Cyp2e1 Banf1 Shank3 Rita1 Olr1 Cpq RT1-Da Pold4 Irf1 Eci3 Ccnl1 Akap4 Mgll
LOC103690178 Ppp1r15a Slc25a33 Pnrc1 Dstn Palm2akap2 Atp6v0e2 Cfl1 Tnfrsf12a Rab24 Ldhb Glul Crym Hoga1 Tgm2 Agxt2 Sdhd Psmd2 Camk2n1 Hopx Atp5mc3 Mmp2 Abtb2 Klf6 Ripk4
Scn4a Cebpd Gadd45a Acss2 Mgat1 Pgrmc1 Acta2 Fbxo9 Txnip Thnsl2 Ppargc1a Pck1 Peli1 F3 Cxcl12 Per1 LOC120101643 LOC302085 Myo9a Slc6a18 Slc7a7 Atf3 Etnk1 Inhbe Zfp36l2
Dazap1 Tacr1 Tgif1 Hrg Gnb1 Rhoc Myh9 Pbld1 Kdelr1 Adora3 Wdr83os Hnrnpf Pabir1 Csad Shb Irak2 Ddx6 Slc4a4 Suox Itprid2 Wbp2 Ctsl Mag Hdip1 Baat
Cyp1a1 Aifm1 Emc3 Kgd4 Hadh Cxcl11 Snx5 Ubald1 Inpp5b Adamts1 Brd2 Dmgdh Dusp8 Hnf1b Smad5 Ciita Cdkn1a C18h18orf32 Minpp1 Slc25a3 Tmlhe Ipmk Plat Pdk2 Gem
Ccl20 Cryab Jun Rps17 Dusp5 Sc5d Crem Tln2 Pah Iah1 Depp1 Egr1 Cxcl10 Hspa5 Nfe2l2 Slc20a1 Rarres2 Sap30bp Pfdn1 Sik1 Zfp638 Crb3 Acox1 Dlc1 Anxa1
H1f0 Popdc2 Hpn Slc6a13 Fos Gatm RGD1564906 Rrp7a Rin2 Rbbp7 Atp1a3 Nptxr Nlgn2 Vnn1 Il2rb Slc2a2 Bhlhe40 Ptgds Sdcbp Selenop Bzw1 Cotl1 Atp5f1a Gga3 Nrep
Cxcl16 Nat8f3 Fhl2 Gstp1 Slc38a2 Ypel3 Cd63 Tpm4 Jtb Npm1 Prpsap2 Slc27a2 Spp2 Herpud1 Chd4 Slk G3bp2 Pgap6 Igfbp3 Arid2 Rassf1 Net1 Tsc22d4 Ackr3 Psat1
Vmp1 Dusp2 Pecr Srxn1 Slc6a8 Slc3a1 Slc7a12 Gclc Adh1c Dcxr Cldn3 Sat2 Ceacam9

Down-regulated or lower (312):
Acot9, Rpl6, Fh, Kiaa1191, Tpt1, Calm2, Gsta3, Rpl29, Sumo3, Dnpep, Atp5f1c, Slc19a1, Gnai3, Use1, Ip6k1, Nomo1, Msl2, Pnp, Coa5, Lrpap1, Ndufb10, Copb2, Akr1a1, Psma1, Bckdhb,
Ugdh, Ctsh, Mrpl53, Canx, Ybx3, Xpo7, Akr7a3, Rbis, Coq7, Mgp, Hipk1, Bkgd, Lman2l, Kmt2b, Ap2m1, Tmem97, Ubl3, Hmga2, S100a4, Mif, Cryz, Rps6, Atp5po, Glmp, Swi5,
Gchfr, Atp6ap2, Mat2b, Slc40a1, Pgam1, Pccb, Enpep, Cox7b, Rnasek, Fmo1, Txn1, Ptpn11, Ppp1cc, Psma5, Rps19, Amfr, Ccdc47, Mrps12, Slc22a2, Nid2, LOC690109, Lrp2, Abhd17c, Sft2d2, Slc25a4,
Apcs, Cdipt, Taldo1, Vdac3, Ibsp, Igbp1, Capn1, Stmn1, Sdf4, Cd74, Anpep, Chchd3, Rpl10a, Gsta2, Rps20, Bsg, Adam15, Cmpk1, Atp1b1, Rpl23, Slco1a1, Ola1, Ndufs2, Ndufaf8, Rps8,
Rida, Micos10, Chpt1, Eif4g2, Tagln2, Babam1, Hspa4, Arl8b, Nedd4, Mfn2, Rnf10, Nme2, Hsd11b2, Gal, Pts, Ndufb7, Ndufa5, Arl2bp, Ldha, Anxa5, Dnajc9, Snw1, Hspe1, Tsen34, Ltbp4,
Ppp1r1a, Mgat4b, Rab29, Dlat, Fbh1, Pgk1, Slco1a8, Nit1, Rheb, Sdhb, Prodh2, Comt, Tmed7, Trim35, Cox18, Pklr, Tst, Igfbp5, Fbp1, Rpl12, Ints14, Cyb5a, Ddc, Bach1, Fem1b,
Pitpnb, Nek9, Dynll1, Rack1, Ankrd13c, Gstt3, Bri3, Klc1, Rpl39, Rpsa, Atrnl1, Osbpl9, Id2, Cxxc5, Ezr, Hsbp1, Vdac2, Pnrc2, Cstb, Cib1, Cltrn, Cdc50a, Uqcrh, Tmed9, Eef1g,
Dpp4, Dusp7, Kifap3, Pyroxd2, Hnrnpk, Ndufb8, Mier1, Ndufs7, Sert1, Snrpb, Eif4e, Cycs, Smim7, Parp16, Mesd, Cela1, Arf4, Defb1, Pnpla2, Prdx2, C7h8orf82, Serp1, Lypla1, Pttg1ip, Psmg1,
Slc22a18, Rps15, Mrpl16, Ran, Acadvl, Gspt1, Upb1, Mxd4, Atp5mc1, Pth2r, Gpx3, Umod, Coro1b, Msl3, Sub1, Psme1, Nnt, Rpl10, Tmem50a, Cavin3, Sostdc1, Map4k3, Acp2, Ldhal1, Gbe1,
Tmem256, Rbbp6, Hmgb1, Gpm6a, C5h1orf210, Tgoln2, Uqcrc2, Eef2, Lhpp, Ssr2, C13h1orf116, Calm3, Ndufv2, Stard7, Commd8, Cggbp1, Rab11a, Itgb1, Rpl32, Stt3b, Ndufb11, Timm23, Pxmp2, Sparc, Atp6v1a,
Pdia3, Clcnka, RGD1561181, Cnppd1, Cisd1, Dapk1, Inmt, Ybx1, Aadat, Adi1, Rfk, Aldh6a1, Apoe, Park7, Mdh2, Mrpl17, Akr1b1, Fxyd2, Clta, Psmb3, Pacc1, C13h1orf115, Dis3l, Cmbl, Chd1l,
Calb1, Haao, Ndufa3, Tspan3, Nudt7, Tubb5, Ndufb5, Itm2c, Esd, Ivns1abp, C1qbp, Anapc5, Pcolce, Scoc, Ranbp1, Tmem80, Gss, Nipsnap1, Mavs, Immt, Ndufa10l1, Ankmy2, Ankrd10, Grhpr, Pank4,
Clp1, Atp5mf, Ugp2, Cops2, Tff3, Tmed2, Tceal9, Acy1, Rpl21, Ddx1, Hprt1, Tubb4b
